Organism: Homo sapiens
Source: Enrichr library LINCS L1000 Chem Pert
Set type: genes differentially expressed after treatment with a drug or compound
Resource: https://clue.io/

Up-regulated or higher (5):
- DTNA (dystrobrevin alpha)
- HAVCR1 (hepatitis A virus cellular receptor 1)
- IMPG1 (interphotoreceptor matrix proteoglycan 1)
- TBC1D1 (TBC1 domain family member 1)
- TGM2 (transglutaminase 2)

Down-regulated or lower (4):
- LINC01565 (long independently transcribed non-coding RNA 1565)
- ASGR2 (asialoglycoprotein receptor 2)
- HLA-DMA (major histocompatibility complex, class II, DM alpha)
- TMCO1 (transmembrane and coiled-coil domains 1)

Gene set: CPC001 VCAP 6H-ro 08-2750-10.0
